Set: TIPRL
Species: Homo sapiens
Database: Harmonizome dataset LINCS L1000 CMAP CRISPR Knockout Consensus Signatures
Description: TOR signaling pathway regulator. TIPRL is an inhibitory regulator of protein phosphatase-2A (PP2A) (see PPP2CA; MIM 176915), PP4 (see PPP4C; MIM 602035), and PP6 (see PPP6C; MIM 612725) (McConnell et al., 2007 [PubMed 17384681]).[supplied by OMIM, Nov 2010] (NCBI Entrez Gene Database, 261726)
Link: https://ncbi.nlm.nih.gov/gene/261726
Set type: gene perturbation
Association: gene-gene associations by differential expression of gene A following perturbation of gene B
Measurement: gene expression by L1000 assay

Increased expression (250):
MAP7 GAPDH RPS4Y1 PFKL SNX11 KDM5D ARHGEF12 CGA TIMM22 MAMLD1 CLU ACKR3 CASP2 CADM1 PUF60 KCNJ2 ANO10 AUTS2 DDX3Y BTBD3 LGR4 LIMCH1 CBX1 BASP1 KRT23
CXADR ELF5 EIF1AY HNRNPL PHACTR2 HSD17B2 TRPS1 ZNF160 GNG11 ZIC1 NFASC LOX PROM1 RPS6KA5 PLAGL1 CXCL14 COL9A3 MAB21L1 PLCB4 FBN1 MYO6 TENT5A GSTM3 DDAH1 PTK2
SNAP25 VTCN1 CHEK2 ATP8A1 IRX5 AGAP1 ENPP1 EFNB2 DNMT3A KCNJ15 ARMCX1 TOX3 TNC PNN GRAMD2B GNAS ZNF721 DLK1 NOTCH2NLA PPL AKR7A2 PMP22 ENO1 LPAR1 TGFBR3
MFAP3L ANPEP PLOD2 ENPP2 ASPH PEG10 CST6 PKM CHGB MTCL1 FBXW12 H2AX ZDHHC6 TMEM47 DACH1 ARHGAP17 DKK1 ATP5MG ADAMTS1 ATP8B1 HOXC10 RPS27L NDRG1 MID1 SMARCA1
SEMA6A DYNC1H1 SPIB CRYBG3 PAX6 CHRNA3 PDCD4 IRAG2 IFI6 EFHD1 DUSP2 GOLGA8A STMN2 PDK3 STT3A EIF2S3 TPCN1 LRP8 FBN2 PHIP INSM1 SH3BP4 MBL2 PFN2 SYNJ2
PRR11 CHGA LDOC1 ARHGAP29 LSS EPPK1 UGT2B17 BCL11A USP9Y PEBP1 BLTP1 C21orf91 FNBP1L DST IMPA2 SLC38A1 CDK2AP1 PDE4DIP DIP2A DOCK9 MEN1 BTF3P11 EML1 MICALL1 CYC1
LRP2 SSBP2 ANKS1A MAPK6 IKZF1 SOCS5 ADARB1 PMEL HNMT NAV2 QKI CRLF1 KDELR3 KRT81 TSPO ALDOA ADIRF TULP4 GPM6A TUBA4A SLIT1 ZBED1 WSB1 SCRIB LGR5
RAD21 ARHGEF40 RAMP3 CAMK2B TMT1A STK39 MAB21L2 PNISR EPB41L4B NKTR SF3B1 SIGLEC15 ZNF93 EIF3L TUBB4B PHYH SREBF1 DMD DYRK1A NINJ2 UGT2B15 TARDBP RUFY3 PAPSS2 MSANTD2
NUP210 BTBD1 HAUS2 C14orf132 CALR EPB41L3 CPE LMO3 SRSF10 TIMP3 PRL LAMP5 PDP1 RTN2 RBBP4 PLCD1 SLC37A4 SLC12A2 ASCL1 GREM1 DEPTOR PLEKHB1 SCGB2A1 KRT20 ADCY9
RAB1B MCTP2 COX5A DCLK1 CFP SH3YL1 GUSBP3 NEBL ATP2B1 ABCA1 CREB3L2 FASN HPGD SDC2 SLIRP GGTLC1 PRRC1 KIF1A TYRP1 TOB1 RPS8 SST RASSF2 NR2F1 GGA1

Decreased expression (250):
LCN2, LEF1, CASP10, CFB, MMP7, LPAR6, CFI, XIC, AQP3, MSMB, SLPI, C1R, PDZK1IP1, NELL2, S100P, JCHAIN, PI3, TARP, ACP5, ANXA1, IFI16, AEBP1, ALOX5, GZMA, SPON2,
RASGRP1, STEAP1, GLOD4, MZB1, C1S, TMEM176B, TACSTD2, PLAAT4, SNX10, CD38, FXYD3, GPR65, G0S2, CCL20, DNTT, GPRC5A, POLG2, NR0B1, RARRES2, GNLY, LYPD1, INHBA, TM9SF3, CCL5, A2M,
LTF, NPY1R, IL32, IRS2, CAV1, ITGAM, PRF1, TGM2, NIBAN1, BIRC3, ALDH3A1, PMEPA1, FCGR2A, TNFSF10, FYB1, TSPAN8, RAD23B, WT1, IGFBP2, KRT15, SERPINB4, FKBP11, RBM34, BLVRB, CA2,
IFRD2, POU2AF1, GEM, LCK, PSMB9, TCN1, C5AR1, TFPI2, MSLN, C1QB, JMJD6, NKX3-1, KLK3, FCGR2B, WFDC2, CLEC2B, TADA2A, ATF3, RHOB, PDLIM1, ASNS, KRT13, CD14, LGALS3BP, ST6GAL1,
MMP10, RCBTB2, MAFB, GZMK, FXYD5, CCNB1, KLK2, GYPC, TRIB2, LTB, TNFAIP8, IL2RB, ZFPM2, SIRT3, AKR1B10, CCR2, SERPINA1, CD247, DNAJC12, EIF5A, SOD2, SLCO1B3, CD69, C3, LBH,
PRKCA, DUSP22, ITM2C, PSAP, TSPAN7, TFF1, RETREG1, TAX1BP3, NAMPT, GZMB, KLRB1, DHRS3, TAPBP, CTSS, SFN, ACP3, MMP11, ALDH1A2, ALDH1A1, ARHGEF3, COL6A2, PALLD, LAMC2, KRT6A, AKAP12,
TSPAN1, HTR2B, IL27RA, SPON1, ZC3H12A, CD3D, PLAUR, P3H2, SAMSN1, SLC39A8, C1QA, ISLR, IFI30, ARHGDIB, PLBD1, HOXD11, ELF3, ABCG2, KLK11, ITGA4, ID3, RETREG3, FECH, CLEC11A, CD74,
NLGN4X, HP, PHLDA1, MUC5B, GPR171, SLC4A1, RRM2, LGALS13, VEGFA, SORD, SERPINF1, CYTIP, TPK1, BCHE, RFC2, SERPINB1, CD53, PIM2, CASP8, NCF2, CCK, TNS1, AGR2, SERPINB3, BGN,
SALL1, ARG2, BCL11B, SYNGR3, CD8A, ID1, FMOD, RLN1, SERPINB9, SCN3A, CXCL1, TMEM176A, OPN3, LY6D, HOMER2, CCN2, ITK, LAMB3, IL7R, WARS1, IGLL1, TM6SF1, KRT14, IL1A, FBXW2,
KYNU, HLA-DQA1, ALOX5AP, FCER1G, GGPS1, IDH1, ETNK1, KLF10, TENT5C, IL2RG, IFI27, SSX1, CXCL10, MYH10, TUBB2A, NKG7, GLUL, EMP3, ADA, ALAS2, SLA, SMYD2, CD2, SNCA, RGS10
